# SPPL2B

Organism: Homo sapiens
Source: Harmonizome dataset CM4AI KOLF21J CRISPRi Gene Perturbation Atlas
Set type: gene perturbation
Association: gene-gene perturbation associations by differential expression of gene A following perturbation of gene B
Measurement: gene expression by RNA-seq

signal peptide peptidase like 2B. This gene encodes a member of the GXGD family of aspartic proteases. The GXGD proteases are transmembrane proteins with two conserved catalytic motifs localized within the membrane-spanning regions. This enzyme localizes to endosomes, lysosomes, and the plasma membrane. It cleaves the transmembrane domain of tumor necrosis factor alpha to release the intracellular domain, which triggers cytokine expression in the innate and adaptive immunity pathways. Multiple transcript variants encoding different isoforms have been found for this gene. [provided by RefSeq, Jul 2008] (NCBI Entrez Gene Database, 56928)

Increased expression (326):
NTRK2, IGFL3, CELF6, CD200R1L, PLIN4, TMEM176A, AKR1C2, ADRB2, GLUD2, ATG9B, MYRF, PKP1, PKP3, ZNF468, HGF, C14orf132, SKIDA1, TP73, TSSK4, ZNF582, GJA4, TMPRSS11A, HRH4, ABCC9, CD6,
CRTC2, ALK, NECAB2, EQTN, SLC6A1, FGD3, PROKR1, HES3, PKD1L1, PRODH, ARRDC2, RGPD3, GPR183, GLIS1, CELA1, CHL1, MCOLN3, DPPA3, TMEM121, SPINK13, RFX6, MMP21, LGALS4, HPGD, ARSI,
ZNF792, CLEC19A, FCGBP, GJB5, LMO1, LRRC55, MTTP, PAX3, TNC, GABRA1, KCNMB1, FLI1, MID2, CORO1A, NRROS, LGALS9, GUCA1C, SPMIP9, PANK4, CAPN9, ADPRHL1, GPR34, BNC1, RHCE, TMPRSS5,
KLB, MYEOV, GRAP, RASD1, SPATA22, GPR37L1, LY6K, PROP1, BGN, GOLGA6L7, ERLN, EXOC1L, CIMAP1B, H3C13, H4C11, CTXND1, PVALEF, SMIM43, CFAP299, TENT5D, SPACDR, CARMIL3, VEGFD, STYXL2, HSH2D,
MROH5, SIM2, FAM90A11, CXCL14, ULBP3, FAM178B, AXDND1, THPO, WNT11, CHRD, VIT, PTPRC, NKX2-4, ECT2L, FPR3, TFEC, APOBEC4, ESR1, HNF1B, WDR93, CFAP52, HAL, PABPC1L2B, SAMD11, PLB1,
RGS22, CACNG2, S100G, MYOG, MYOT, CREB3L3, CFAP45, SYCP2, HLA-DPA1, CD8B, CHIT1, CHRNA9, ZNF843, MDGA1, PRSS50, HSF5, PLA2G4D, PROK2, NBPF8, CCDC184, DNAJC22, AK8, ACKR1, LAMP5, LRRC74A,
NPAS4, MMP3, ROM1, LY96, CMPK2, PTPN22, SLA, DDX4, CPZ, LRRIQ3, KCNK9, POU6F1, ATAD2, WFDC8, VILL, SV2C, MAMDC4, GLOD5, SLC32A1, ADAMDEC1, KCNK7, LRRC43, HUS1B, ASB2, C2CD4D,
ALAS2, APOH, ENTPD3, DUSP26, GP1BA, TBXA2R, FNDC1, PSKH2, ZNF784, CHRNB2, ZNF837, RASGRF1, PLA2G7, IRX1, OTX1, CEND1, KIF12, LMX1B, TMEM213, NRG4, GCNT7, OR52N4, TNFSF4, MFSD6L, RPH3A,
SERTM1, ZNF114, PTCH2, NPB, ERAP2, ST8SIA4, COLEC10, KCNA7, CSF1R, DND1, ZNF319, CALY, SDS, MRGPRF, PARP15, TGM6, MSANTD1, SYNGR4, TNS2, GALNT15, CIB4, CD200R1, PYGM, OPTC, GDPD3,
OIP5, RBKS, ZNF221, JMJD7, CFAP91, NR3C1, NTNG1, MARK1, PRKAR1B, ANKS1A, PDIA5, TRAM2, TRIP10, MRPL40, UGP2, UACA, NIN, RPH3AL, ACOT13, FIMP1, TMEM60, DRC11, EXOC2, EHD4, DNAJC2,
CCZ1, NFKBIB, DNAJC6, RCHY1, CDON, CSRNP1, PPM1B, DPM3, AASS, CCDC93, PAQR7, TMEM165, PSMD9, LARP1B, IQCH, KCND2, TSLIG2, SFXN5, ZNF540, PLEKHB1, CENPQ, DCDC2B, IPO13, CFD, ZFP69B,
LMTK3, TYMP, DCAF12L1, RHOBTB2, BAZ2A, PML, ZNF175, SPICE1, AP3S1, PPP4R3A, ZNF433, RGMB, PPP1R2, ZNF865, TRPV1, LOC102723564, SENP2, RAB8B, CLPTM1L, ZNF354C, SRRM2, RCOR1, PDPK1, PIM1, MFHAS1,
RECK, MAP3K4, ANKRD13C, PPP1R17, MRPL54, TJAP1, SELENON, STEEP1, DEDD2, GPC5, SNAPC4, GPX8, RAB3A, ALG13, SLC25A40, PPP2R2A, DNASE1, GLIS3, FEM1B, GLA, HM13, ADD2, CNOT7, BAZ2B, MPHOSPH6,
SLC17A5

Decreased expression (174):
LRRN2, EDIL3, UBR1, MATN3, NDUFB4, HSD17B3, LRFN1, GRM1, KDM8, EDNRA, ISCU, TDRD12, CHMP4C, H2AZ1, LGALS3BP, FPGT, ADGRG1, ULK3, C2, MADCAM1, ARMCX6, TCF24, FOSL2, ATP8B3, PLEKHD1,
LCP2, GFI1B, SULT1C2, TSKS, PRRT3, PLA2G4B, PABPC1L2A, DUSP8, SEL1L2, FAM43A, SLC46A2, SRCIN1, ZFP57, HYAL3, BBOF1, TAMALIN, LINC02762, TMC8, BNIPL, HNMT, COX8C, ANGPT4, BLOC1S3, GATA4, ZNF225,
MYH2, ADCYAP1R1, CDH9, TMEM171, CS, FLRT2, PRDX6, OXCT1, NHLH2, ZNF513, RETSAT, SETD7, MRPS16, IGSF9, FOXD3, MED12L, ARHGEF19, PLEKHG1, CALCOCO1, IPO4, RNF144B, KAT2A, RPL15, SLC9A5, FLVCR2,
FAM89B, DNAAF3, CHGB, SACK1E, DGKI, CC2D1B, ZNF671, LSS, MED13, CACNG5, DNAJB2, SPRED3, FYCO1, MKLN1, TTLL12, HMOX1, PRPF31, ZSWIM9, ZXDC, POLR1F, CHMP5, PPM1H, THY1, HS3ST5, DDX50,
DNAJB12, P4HA1, ARPC1B, CCM2L, QPCT, RAD51AP1, SNX9, PAPPA, LPCAT4, NLRX1, STPG2, ATP5PO, RTF2, BBOX1, FGFR1, EEIG1, SPRYD4, ATP5MF, ATXN2, SQLE, HYAL2, LPIN2, NUS1, STARD3, GPX4,
NFKBIA, SFRP2, PATL1, TTC23, H2AC16, GDAP1L1, APBB1, CCDC175, DCC, SACM1L, NME7, GMPR2, SMC6, NAGK, HSPE1, CACNG7, SLFN13, MARCHF4, SNTA1, MPP7, EXOSC4, PDIA3, LSM7, EXD3, PLIN2,
HDGFL2, RPL23A, PTPDC1, CENPF, GNB2, IER5, YME1L1, CYP27A1, SLC25A44, ZFYVE26, SMN2, LPAR4, GNG5, CCAR1, LATS1, CRIPTO3, HS1BP3, ZNF613, ZNF706, PCDH15, ARTN, NUP107, SIT1, PSMC3
